CPC016 A549 24H-raclopride-10.0
Homo sapiens, Enrichr library LINCS L1000 Chem Pert

Set type: genes differentially expressed after treatment with a drug or compound
Resource: https://clue.io/

Up-regulated or higher (50):
AASS, ACAA2, ADRA1A, ASF1A, ATP2B3, BCLAF1, C14orf93, CCDC25, CCHCR1, CCL18, CCNB1, CD8B, CFAP298, CSNK1A1, CYCS, DSP, ELK4, FKBP1A, FRMPD4, GLO1, IGHMBP2, IL13RA1, ITCH, ITGB3, ITGB5,
KCND3, KIRREL1, KLHDC8A, LAX1, LHCGR, MARS1, OR7A5, PGGT1B, PGM1, PGM5, PRPF4, PTMA, TCF7, TIMELESS, TM4SF1, ULK2, WASHC3, XPNPEP1, ZNF783, ZNF787, ZNF79, ZNHIT2, ZNHIT3, ZNHIT6, ZSCAN12

Down-regulated or lower (56):
ITGB5, FUBP1, EID1, HNRNPH3, CDC45, ADCY2, ERG28, ADCK2, KIAA0509, ATP2C1, VIPAS39, DRAM1, CGREF1, AK2, FMO2, HAB1, NR2C2, GAR1, DDX19A, RECK, DIRAS3, CORO1A, ALDH18A1, ANKRD12, CAPRIN1,
NRG1, PCLAF, GUF1, DAP, CD81, APEH, CTRB2, DHRS2, NR2E3, AURKA, PRDX6, LMX1B, BAHD1, CYB5B, IGFBP1, CAPNS1, AGK, NUP160, CPNE6, EP300, ZNF586, CLPP, PVR, BCR, PRB1,
HNRNPH2, ABHD6, NR2E1, ABCG1, TMEM109, CCNL2
